# CPC006 HCC15 6H-chemistry 2804-10.0

Organism: Homo sapiens
Source: Enrichr library LINCS L1000 Chem Pert
Set type: genes differentially expressed after treatment with a drug or compound
Resource: https://clue.io/

Up-regulated or higher (90):
- ALDH1A3 (aldehyde dehydrogenase 1 family member A3)
- ANGPT2 (angiopoietin 2)
- ANKRA2 (ankyrin repeat family A member 2)
- ANKRD10 (ankyrin repeat domain 10)
- ANP32A (acidic nuclear phosphoprotein 32 family member A)
- ANXA4 (annexin A4)
- AP1S1 (adaptor related protein complex 1 subunit sigma 1)
- ARC (activity regulated cytoskeleton associated protein)
- ASRGL1 (asparaginase and isoaspartyl peptidase 1)
- ATXN10 (ataxin 10)
- BEX4 (brain expressed X-linked 4)
- BMP15 (bone morphogenetic protein 15)
- BSPRY (B-box and SPRY domain containing)
- C2CD5 (C2 calcium dependent domain containing 5)
- C5 (complement C5)
- CA12 (carbonic anhydrase 12)
- CCL25 (C-C motif chemokine ligand 25)
- CDH3 (cadherin 3)
- CDK10 (cyclin dependent kinase 10)
- CDK17 (cyclin dependent kinase 17)
- CEP104 (centrosomal protein 104)
- CLIP1 (CAP-Gly domain containing linker protein 1)
- CTRB2 (chymotrypsinogen B2)
- CYP2R1 (cytochrome P450 family 2 subfamily R member 1)
- DBH (dopamine beta-hydroxylase)
- DDX4 (DEAD-box helicase 4)
- DICER1 (dicer 1, ribonuclease III)
- ECEL1 (endothelin converting enzyme like 1)
- ELAC2 (elaC ribonuclease Z 2)
- FAM234B (family with sequence similarity 234 member B)
- FNBP1 (formin binding protein 1)
- GRID2 (glutamate ionotropic receptor delta type subunit 2)
- GYG2 (glycogenin 2)
- HNRNPA3 (heterogeneous nuclear ribonucleoprotein A3)
- HOMER2 (homer scaffold protein 2)
- HSP90B1 (heat shock protein 90 beta family member 1)
- IGHM (immunoglobulin heavy constant mu)
- ISG20L2 (interferon stimulated exonuclease gene 20 like 2)
- ITGA2 (integrin subunit alpha 2)
- JUN (Jun proto-oncogene, AP-1 transcription factor subunit)
- KCND3 (potassium voltage-gated channel subfamily D member 3)
- KLHL21 (kelch like family member 21)
- KRT6A (keratin 6A)
- KXD1 (KxDL motif containing 1)
- MAIP1 (matrix AAA peptidase interacting protein 1)
- MAP2K2 (mitogen-activated protein kinase kinase 2)
- MBNL1 (muscleblind like splicing regulator 1)
- MEIS3P1 (Meis homeobox 3 pseudogene 1)
- MELK (maternal embryonic leucine zipper kinase)
- MIS18A (MIS18 kinetochore protein A)
- MNAT1 (MNAT1 component of CDK activating kinase)
- MOCS2 (molybdenum cofactor synthesis 2)
- MPC2 (mitochondrial pyruvate carrier 2)
- MRM1 (mitochondrial rRNA methyltransferase 1)
- MT1G (metallothionein 1G)
- MTMR7 (myotubularin related protein 7)
- NBR1 (NBR1 autophagy cargo receptor)
- NCR3 (natural cytotoxicity triggering receptor 3)
- NPHP4 (nephrocystin 4)
- NPRL3 (NPR3 like, GATOR1 complex subunit)
- NREP (neuronal regeneration related protein)
- NUSAP1 (nucleolar and spindle associated protein 1)
- OGFRL1 (opioid growth factor receptor like 1)
- OR10J1 (olfactory receptor family 10 subfamily J member 1)
- PGAM1 (phosphoglycerate mutase 1)
- PHGDH (phosphoglycerate dehydrogenase)
- POLG2 (DNA polymerase gamma 2, accessory subunit)
- PPCDC (phosphopantothenoylcysteine decarboxylase)
- PRPSAP2 (phosphoribosyl pyrophosphate synthetase associated protein 2)
- PSIP1 (PC4 and SRSF1 interacting protein 1)
- PTK2B (protein tyrosine kinase 2 beta)
- PTMA (prothymosin alpha)
- RBM48 (RNA binding motif protein 48)
- RER1 (retention in endoplasmic reticulum sorting receptor 1)
- RFC2 (replication factor C subunit 2)
- RITA1 (RBPJ interacting and tubulin associated 1)
- RPS6KB1 (ribosomal protein S6 kinase B1)
- SLC19A4P (solute carrier family 19 member 4, pseudogene)
- SLC27A3 (solute carrier family 27 member 3)
- ST8SIA2 (ST8 alpha-N-acetyl-neuraminide alpha-2,8-sialyltransferase 2)
- TCP11L1 (t-complex 11 like 1)
- TDP2 (tyrosyl-DNA phosphodiesterase 2)
- UBQLN2 (ubiquilin 2)
- UBR7 (ubiquitin protein ligase E3 component n-recognin 7)
- ZBTB35 (zinc finger and BTB domain containing 35)
- ZNF10 (zinc finger protein 10)
- ZNF586 (zinc finger protein 586)
- ZWINT (ZW10 interacting kinetochore protein)
- ZXDB (zinc finger X-linked duplicated B)
- ZXDC (ZXD family zinc finger C)

Down-regulated or lower (112):
HLF, COPB2, HDAC6, L1CAM, ZSCAN16, ELK4, CPNE6, ZNRF4, BHMT2, CALU, ADM, DENR, CSNK2A1, CYP2C9, CYLD, ZSCAN12, HEBP1, IPO9, AP2S1, CAPRIN1, CCDC40, SGF29, ZP2, GRM5, HDLBP,
DCAF6, GPAA1, UGGT1, DPF2, TEAD3, PLEKHH3, CLDN18, HGF, HEATR1, ABHD5, EGFR, CHN2, ZZEF1, ZNF787, ZYX, HCN2, CDH2, EAPP, NTRK2, ABCA6, DCAF7, ZNF783, AFM, ZNHIT6, NRG1,
ZNF839, PTMA, HESX1, DCPS, ZNHIT1, DHRS2, ZRSR2, LAMB4, HSD17B12, SLC26A1, FTSJ1, CHRNG, ATF4, BHLHE40, POLR1HASP, ZNF93, TMT1A, ZPBP, C2orf72, FXYD6, AKTIP, DSP, LPAR2, P2RY2, ATP2B1,
PLCB3, KAZALD1, CHIC2, SOX4, CCDC33, B3GALT1, ADAMTS7, CA4, ZNF821, FH, TFAP2A, ATP6V0E1, DHX38, EPHX2, CASP10, PTK2, CDC14B, CDC45, CSPG4, ZNF84, ZNF79, GAPDH, DDX27, ZNHIT3, ASAP3,
PROS1, HLTF, PIK3R4, CD164, ADCK2, DCP1A, ZNHIT2, AMDHD2, GMNN, AIMP2, ZNF83, ATP6V1C1
